Organism: Homo sapiens
Source: Enrichr library LINCS L1000 Chem Pert
Set type: genes differentially expressed after treatment with a drug or compound
Resource: https://clue.io/

Up-regulated or higher (61):
- MAGOHB (mago homolog B, exon junction complex subunit)
- TAF1D (TATA-box binding protein associated factor, RNA polymerase I subunit D)
- UCP3 (uncoupling protein 3)
- MAP2K2 (mitogen-activated protein kinase kinase 2)
- PRNP (prion protein (Kanno blood group))
- ADAMTSL3 (ADAMTS like 3)
- VIPAS39 (VPS33B interacting protein, apical-basolateral polarity regulator, spe-39 homolog)
- CYP2R1 (cytochrome P450 family 2 subfamily R member 1)
- MAP4K5 (mitogen-activated protein kinase kinase kinase kinase 5)
- TMCO1 (transmembrane and coiled-coil domains 1)
- NPBWR2 (neuropeptides B and W receptor 2)
- PCLAF (PCNA clamp associated factor)
- ABI2 (abl interactor 2)
- NPDC1 (neural proliferation, differentiation and control 1)
- PLS1 (plastin 1)
- IGF2BP2 (insulin like growth factor 2 mRNA binding protein 2)
- ATP6V1C1 (ATPase H+ transporting V1 subunit C1)
- SMARCA4 (SWI/SNF related BAF chromatin remodeling complex subunit ATPase 4)
- PTPN21 (protein tyrosine phosphatase non-receptor type 21)
- HAVCR1 (hepatitis A virus cellular receptor 1)
- ZNF10 (zinc finger protein 10)
- CTTN (cortactin)
- EIF1AX (eukaryotic translation initiation factor 1A X-linked)
- FRMD4A (FERM domain containing 4A)
- KRIT1 (KRIT1 ankyrin repeat containing)
- NBR1 (NBR1 autophagy cargo receptor)
- CDC45 (cell division cycle 45)
- GYPA (glycophorin A (MNS blood group))
- KCNQ2 (potassium voltage-gated channel subfamily Q member 2)
- AKAP13 (A-kinase anchoring protein 13)
- DTNA (dystrobrevin alpha)
- PCMT1 (protein-L-isoaspartate (D-aspartate) O-methyltransferase)
- NRIP3 (nuclear receptor interacting protein 3)
- HTR5A (5-hydroxytryptamine receptor 5A)
- CTAG2 (cancer/testis antigen 2)
- CCDC144A (coiled-coil domain containing 144A)
- GABBR2 (gamma-aminobutyric acid type B receptor subunit 2)
- MEIS3P1 (Meis homeobox 3 pseudogene 1)
- MTMR7 (myotubularin related protein 7)
- LHCGR (luteinizing hormone/choriogonadotropin receptor)
- EFNA3 (ephrin A3)
- NCR3 (natural cytotoxicity triggering receptor 3)
- DOCK9 (dedicator of cytokinesis 9)
- PMP22 (peripheral myelin protein 22)
- JPT2 (Jupiter microtubule associated homolog 2)
- FKBP15 (FKBP prolyl isomerase family member 15)
- CAPZB (capping actin protein of muscle Z-line subunit beta)
- ABI3BP (ABI family member 3 binding protein)
- EPS8 (EGFR pathway substrate 8, signaling adaptor)
- TEAD3 (TEA domain transcription factor 3)
- KRAS (KRas proto-oncogene, GTPase)
- MTCL1 (microtubule crosslinking factor 1)
- IL16 (interleukin 16)
- PGRMC1 (progesterone receptor membrane component 1)
- PGAM1 (phosphoglycerate mutase 1)
- ABHD2 (abhydrolase domain containing 2, acylglycerol lipase)
- AASS (aminoadipate-semialdehyde synthase)
- IQGAP1 (IQ motif containing GTPase activating protein 1)
- ALDH7A1 (aldehyde dehydrogenase 7 family member A1)
- CYP39A1 (cytochrome P450 family 39 subfamily A member 1)
- TOX4 (TOX high mobility group box family member 4)

Down-regulated or lower (38):
- HPCAL4 (hippocalcin like 4)
- FBXO38 (F-box protein 38)
- HLF (HLF transcription factor, PAR bZIP family member)
- QTGAL (queuosine-tRNA galactosyltransferase)
- ARHGAP33 (Rho GTPase activating protein 33)
- CR2 (complement C3d receptor 2)
- ICAM1 (intercellular adhesion molecule 1)
- DPYD (dihydropyrimidine dehydrogenase)
- RAB27A (RAB27A, member RAS oncogene family)
- HHEX (hematopoietically expressed homeobox)
- COPB2 (coat protein complex I subunit beta 2)
- HBB (hemoglobin subunit beta)
- APC2 (APC regulator of Wnt signaling pathway 2)
- PSMC6 (proteasome 26S subunit, ATPase 6)
- CLEC7A (C-type lectin domain containing 7A)
- BEX4 (brain expressed X-linked 4)
- GPATCH8 (G-patch domain containing 8)
- CNTNAP1 (contactin associated protein 1)
- DAXX (death domain associated protein)
- DNAJC22 (DnaJ heat shock protein family (Hsp40) member C22)
- ALDOA (aldolase, fructose-bisphosphate A)
- SIRT5 (sirtuin 5)
- PVRIG (PVR related immunoglobulin domain containing)
- DRD3 (dopamine receptor D3)
- ASH1L (ASH1 like histone lysine methyltransferase)
- CLEC1B (C-type lectin domain family 1 member B)
- POLD4 (DNA polymerase delta 4, accessory subunit)
- CEBPE (CCAAT enhancer binding protein epsilon)
- HAO2 (hydroxyacid oxidase 2)
- BRCA2 (BRCA2 DNA repair associated)
- EEF1D (eukaryotic translation elongation factor 1 delta)
- COL8A1 (collagen type VIII alpha 1 chain)
- ERBIN (erbb2 interacting protein)
- APOC4 (apolipoprotein C4)
- SHB (SH2 domain containing adaptor protein B)
- CLCA1 (chloride channel accessory 1)
- APOD (apolipoprotein D)
- DHRS2 (dehydrogenase/reductase 2)

Set: CPC009 VCAP 6H-etodolac-10.0
